Set: Differentially Expressed Genes In Cortex Of 6 Mon HD Q140 Mice Vs Q20 GSE78272
Species: Mus musculus
Database: Enrichr library HDSigDB Mouse 2021
Study: GSE78272
Set type: gene signatures collected for Huntington's disease research
Resource: https://www.hdinhd.org/

Genes (589):
Abat, Abcc12, Abhd3, Ablim3, Abtb2, Ache, Acly, Acsl5, Actn2, Acvr1c, Adam11, Adam12, Adamts19, Adamts20, Adamts3, Adcy1, Adcy5, Adcy6, Adcy8, Adora2a, Adra2b, Adra2c, Ahcyl1, Akap9, Aldh5a1,
Aloxe3, Amigo2, Amotl1, Anapc5, Ankk1, Ankrd29, Ankrd6, Ankrd63, Ano3, Antxr2, Ap1m2, Ap1s2, Ap3b2, Apba1, Arel1, Arfgap1, Arg2, Arhgap26, Armc2, Arnt2, Arpp19, Arpp21, Arrdc3, Asic1, Asic4,
Aspa, Atp8b1, Atp8b2, Avp, B3galt5, B3gnt2, Bag5, Baiap2, Bcl11b, Bcr, Bean1, Bend7, Bfsp2, Bhlhe22, Boc, Brd9, C2cd2l, Cacna1h, Cacna2d2, Cacnb2, Cacng4, Camk2b, Cartpt, Caskin2, Casp1,
Cav2, Ccar1, Ccdc136, Ccdc187, Cckar, Ccm2, Ccn3, Ccp110, Cd34, Cd4, Cdc25b, Cdh20, Cdr1, Cftr, Chat, Chga, Chn2, Chrd, Chrm2, Chrna3, Chst11, Chst15, Ckb, Cldn11, Clec12a,
Clic4, Clip4, Clmp, Clspn, Clstn2, Cnih3, Cnp, Cnst, Col23a1, Col26a1, Col5a1, Col7a1, Coq10a, Coro1a, Cpne5, Crhbp, Crybg3, Ctps2, Cyld, Cyp2s1, Cyp4x1, Dach1, Dclk3, Dennd3, Desi1,
Dlx5, Dlx6, Dock10, Dock9, Dram2, Drc1, Drd1, Drd2, Drd3, Drp2, Dtl, Dtx4, Efhd1, Efnb3, Efr3a, Elmo1, Elmod1, Elovl5, Endod1, Endou, Eno2, Enpp4, Entpd3, Epyc, Erbb3,
Erbin, Ermn, Ero1b, Espn, Etnppl, Eya1, Fa2h, Faah, Fads3, Fah, Fam171a1, Fam184a, Fam20c, Fat4, Fbxo34, Fermt1, Fgf11, Fgf3, Fndc9, Foxp2, Frmd7, Fyb2, Gabrg3, Gad1, Gad2,
Galnt11, Galnt17, Gatm, Gbx1, Gbx2, Gdnf, Gdpd5, Gjc3, Gls, Gnal, Gnb5, Gng2, Gng7, Gns, Gpc4, Gpd1l, Gpd2, Gpr149, Gpr153, Gpr6, Gpr83, Gpr88, Gprc5b, Gprin3, Grik2,
Grk3, Grm2, Grm4, Grp, Hdac10, Hdac9, Hjurp, Hook3, Hpca, Htr1b, Htr1d, Htr4, Htr5a, Htr6, Htt, Hunk, Id4, Ido1, Igfbp5, Igfbpl1, Igfn1, Ikzf3, Il20ra, Il33, Ildr2,
Impg1, Inf2, Inpp5a, Inpp5f, Insyn2b, Isl1, Isoc1, Itga4, Itgb1bp1, Itih3, Ivns1abp, Jakmip3, Jsrp1, Kazn, Kcna1, Kcna5, Kcnab1, Kcnc2, Kcnc4, Kcnip1, Kcnip2, Kcnip4, Kcnj10, Kcnt2, Kctd1,
Kif13b, Kif17, Kit, Klhl1, Klhl13, Klhl2, Klhl29, Kndc1, Krit1, Krt10, Krt12, Lama4, Lamc2, Lbhd2, Lct, Ldhb, Lgr5, Lhx5, Lhx8, Lingo3, Lonrf3, Lpar1, Lrrc1, Lrrc10b, Lrrk2,
Lrrn2, Lrrtm3, Lrtm2, Lss, Ltk, Lyst, Mal, Maml3, Map3k1, Map3k9, Marchf1, Marchf4, Mars1, Mbp, Mctp1, Mdga1, Mef2c, Meis1, Meis2, Met, Miat, Mlip, Mme, Mobp, Mpdz,
Mpped1, Mterf2, Mturn, Myrf, Nacc2, Ncald, Ndrg2, Ndrg4, Nefh, Nell2, Neto1, Nexn, Nfatc2, Nfyc, Ngef, Ngfr, Ninl, Nkx2-1, Nlrp10, Nmbr, Nptxr, Npy1r, Nr2f1, Nrbp2, Nrxn1,
Nsg1, Nt5dc3, Nt5e, Ntn1, Ntng1, Ntrk1, Nts, Ntsr1, Nudt14, Nudt4, Nwd2, Onecut2, Oprk1, Osbpl8, P2rx4, Pacs2, Pak5, Pam, Pamr1, Papln, Patj, Pbx3, Pcbp3, Pcp4, Pcp4l1,
Pde10a, Pde1b, Pde1c, Pde7b, Pde8a, Pdk1, Pdlim2, Pdxk, Pdyn, Pdzd2, Pdzrn3, Peg10, Peg3, Peli2, Penk, Pfkfb4, Phactr1, Phex, Pias3, Pik3c2b, Pip4k2a, Pkd1l3, Pkd2l1, Pla2g4e, Plch1,
Pld5, Plekha7, Plekhd1, Plekhg4, Plk5, Plp1, Plppr1, Pls1, Pofut1, Pou3f4, Ppp1cc, Ppp1r1b, Ppp1r2, Ppp2r2a, Ppp2r5d, Ppp4r4, Pptc7, Prcp, Prdm8, Prima1, Prkar2b, Prkcg, Prkch, Prph, Prr13,
Prr18, Prr36, Ptch1, Ptger3, Ptma, Ptpn11, Ptpn5, Ptpn7, Ptprk, Pwwp2b, Qdpr, Rap1gap, Rap1gap2, Rarb, Rasd2, Rasgrp2, Rasl10b, Rbmx, Rem2, Rerg, Ret, Rgs2, Rgs8, Rgs9, Rhbdl3,
Rhebl1, Ric8b, Rif1, Rnasel, Rnf144b, Rragd, Rsad1, Rskr, Rtl5, Rxfp1, Rxrg, Ryr1, Ryr3, S100pbp, Sack1d, Satb1, Scamp5, Sccpdh, Scg2, Scgn, Scn4b, Scnn1a, Scrt2, Sema4f, Sema5b,
Septin9, Serpina9, Sertad4, Sertm1, Sestd1, Sez6, Sfpq, Sh2d5, Sh3rf2, Shc2, Shisa5, Shisa8, Shisa9, Shox2, Shroom2, Six3, Slain1, Slc10a4, Slc22a3, Slc25a5, Slc26a8, Slc29a1, Slc30a3, Slc32a1, Slc35d3,
Slc35f5, Slc38a10, Slc4a11, Slc5a7, Slc60a1, Slc6a11, Slc6a7, Slc7a8, Slc8a3, Slco5a1, Slit1, Slitrk6, Slmap, Smarcd3, Smpd3, Sox1, Sp7, Sp8, Sp9, Spata13, Spock3, Sprn, Srgap1, St8sia2, St8sia3,
Stard10, Stc1, Stk26, Stk32a, Stmn4, Strip2, Strn, Stx1a, Sv2c, Syndig1l, Syt16, Syt6, Syt7, Tac1, Tacr1, Tacr3, Tafa1, Tafa2, Tbata, Tbc1d16, Tbc1d25, Tbc1d4, Tbc1d8, Tcf24, Tcf4,
Tcf7, Tenm2, Tesc, Tfr2, Tgfa, Tgm3, Th, Them6, Tiam2, Tmem117, Tmem145, Tmem158, Tmem44, Tmem63a, Tmem91, Tmod1, Tmprss9, Top1, Tox, Tpbg, Trafd1, Traip, Trhde, Trim3, Trim59,
Trpm4, Trpv2, Tshz1, Tshz2, Tshz3, Tspan2, Tspear, Ttc13, Tubgcp2, Tunar, Txnrd1, Ubl3, Ufsp1, Unc13b, Unc13c, Unc5b, Unc79, Upb1, Usp43, Vill, Vip, Vipr2, Vps8, Wnk4, Wnt2,
Wnt9a, Wrn, Wscd2, Yipf2, Ypel1, Ypel2, Zbtb20, Zdhhc14, Zfhx3, Zfhx4, Zic1, Zic3, Zmat4, Zranb3
